# LJP006 HME1 3H-PHA-793887-10

Organism: Homo sapiens
Source: Enrichr library LINCS L1000 Chem Pert
Set type: genes differentially expressed after treatment with a drug or compound
Resource: https://clue.io/

Up-regulated or higher (63):
- LPL (lipoprotein lipase)
- NUPR1 (nuclear protein 1, transcriptional regulator)
- NMU (neuromedin U)
- LRRC17 (leucine rich repeat containing 17)
- EHBP1 (EH domain binding protein 1)
- ITM2A (integral membrane protein 2A)
- ADCY7 (adenylate cyclase 7)
- PLCB4 (phospholipase C beta 4)
- TBC1D16 (TBC1 domain family member 16)
- GALNT12 (polypeptide N-acetylgalactosaminyltransferase 12)
- GPX3 (glutathione peroxidase 3)
- SERPINE2 (serpin family E member 2)
- HLTF (helicase like transcription factor)
- LEF1 (lymphoid enhancer binding factor 1)
- COL1A2 (collagen type I alpha 2 chain)
- WIF1 (Wnt inhibitory factor 1)
- NTS (neurotensin)
- BEX3 (brain expressed X-linked 3)
- ADH1B (alcohol dehydrogenase 1B (class I), beta polypeptide)
- IFITM1 (interferon induced transmembrane protein 1)
- ALCAM (activated leukocyte cell adhesion molecule)
- IFITM3 (interferon induced transmembrane protein 3)
- GULP1 (GULP PTB domain containing engulfment adaptor 1)
- SCNN1A (sodium channel epithelial 1 subunit alpha)
- PCOLCE (procollagen C-endopeptidase enhancer)
- FGFR4 (fibroblast growth factor receptor 4)
- CYFIP2 (cytoplasmic FMR1 interacting protein 2)
- CBS (cystathionine beta-synthase)
- CFH (complement factor H)
- PLAC8 (placenta associated 8)
- SELENOW (selenoprotein W)
- GPM6A (glycoprotein M6A)
- EPCAM (epithelial cell adhesion molecule)
- IGKC (immunoglobulin kappa constant)
- ACOT13 (acyl-CoA thioesterase 13)
- MEIS1 (Meis homeobox 1)
- LAMP3 (lysosome associated membrane protein 3)
- CDH1 (cadherin 1)
- C3 (complement C3)
- BEX1 (brain expressed X-linked 1)
- PAN2 (poly(A) specific ribonuclease subunit PAN2)
- PDZD2 (PDZ domain containing 2)
- RBP1 (retinol binding protein 1)
- WASF1 (WASP family member 1)
- TNFSF4 (TNF superfamily member 4)
- CEACAM6 (CEA cell adhesion molecule 6)
- BCHE (butyrylcholinesterase)
- NDUFA3 (NADH:ubiquinone oxidoreductase subunit A3)
- CP (ceruloplasmin)
- HPGD (15-hydroxyprostaglandin dehydrogenase)
- HLA-DQA1 (major histocompatibility complex, class II, DQ alpha 1)
- CLU (clusterin)
- SCGB1A1 (secretoglobin family 1A member 1)
- TSPAN13 (tetraspanin 13)
- FKBP1B (FKBP prolyl isomerase 1B)
- PRKAR2B (protein kinase cAMP-dependent type II regulatory subunit beta)
- TSPAN7 (tetraspanin 7)
- ZMAT3 (zinc finger matrin-type 3)
- QPRT (quinolinate phosphoribosyltransferase)
- TMSB15A (thymosin beta 15A)
- RASGRP1 (RAS guanyl releasing protein 1)
- ALDH5A1 (aldehyde dehydrogenase 5 family member A1)
- ATP2B4 (ATPase plasma membrane Ca2+ transporting 4)

Down-regulated or lower (97):
MARCKS, WEE1, CEBPB, SERTAD2, ADM, NUP98, KLF4, SDC4, CXCL8, CHST2, SPRY2, SLC38A1, SGK1, VEGFA, CDC25A, CCN1, JUNB, PELI1, MAPKAPK5, IER5, ATF3, SLC16A3, KCTD12, ZFP36L1, SUV39H1,
RIN2, PDGFA, JUN, DUSP6, ARID5B, FOSL1, SMPDL3A, RND3, DNAJB1, RRAS2, UPP1, HMOX1, EIF5, MED17, SLC31A2, RELB, PTX3, MCL1, KDM3A, ANPEP, KRT5, DUSP4, XIST, MYC, BCL6,
KLF10, GLIPR1, NIBAN1, HBEGF, ABL1, GADD45B, GADD45A, GAS1, JMJD6, DYRK3, FASTKD5, MAFB, ZMIZ1, PHLDA1, NFIL3, CAPN2, KLF6, RHOB, PTP4A1, MAFF, TACSTD2, SOX4, NAMPT, KRT14, BTG1,
PLIN2, NFKBIA, ZFP36, ZFP36L2, SCGB2A2, CANT1, THBS1, SOX9, DDIT4, FHL2, CCNG2, CHIC2, GEM, TIPARP, HSPA6, PFKFB3, FN1, BAG3, IER2, SPOCK1, TNFAIP3, CCNF
